Organism: Mus musculus
Source: Enrichr library Gene Perturbations from GEO
Set type: genes differentially expressed after knockdown, knockout, mutation or overexpression of the named gene
Resource: http://www.ncbi.nlm.nih.gov/geo/

Up-regulated or higher (299):
1110059E24Rik, 1700030K09Rik, 6030498E09Rik, 9930111J21Rik2, Abca1, Acad8, Acbd5, Acsl1, Acsm3, Adgrl2, Aff1, Agpat3, Ang, Antxr2, Aph1b, Arap2, Arhgap25, Arhgef33, Arid5b, Arpc5l, Arrdc3, Arsb, Asph, Atp10a, Atp2c1,
B3gnt4, Bach2, Bank1, Baz2b, BC005685, BC028528, BC094916, Bfsp2, Bhlhe41, Blk, Bmpr1a, Bmpr2, Bnip3, Btla, Ca3, Ca5b, Camk1d, Card6, Casp1, Casp8, Cav2, Ccdc90b, Cd2ap, Cd53, Cd82,
Cdon, Cisd1, Clec4a3, Cobll1, Commd8, Coro7, Cpm, Crem, Crhbp, Crisp1, Crisp3, Crlf3, Csf1, Scp2, Ctla4, Ctss, Cysltr1, Ddx19b, Dennd5b, Diaph2, Dock10, Dusp22, Dusp4, E2f5, Egr1,
Eif4e3, Emp1, En2, Endou, Enpep, Erc1, Etv5, Evi2a, Evl, Fcrl1, Fetub, Fgd6, Fggy, Fgl2, Rufy3, Galns, Gbp11, Gbp4, Gbp5, Gclc, Rgs16, Gimap4, Gimap7, Glcci1, Gm10033,
Gm5431, Gnb4, Gng2, Gnptab, Gpam, Gpcpd1, Gpr174, Gramd2b, Gsap, Gvin-ps3, Gvin-ps5, Gvin-ps6, Gvin1, Gvin4, Hamp, Hdac9, Herc3, Hipk2, Ifi208, Ifi209, Iftap, Ighg3, Ighm, Ighv1-26, Ighv1-72,
Igkc, Igkv1-135, Igkv4-59, Igkv4-68, Igkv4-80, Igkv9-120, Il10rb, Il18rap, Il33, Il7r, Inpp5f, Ipmk, Irf4, Jchain, Jun, Kansl1l, Klf6, Klhdc1, Klhdc2, Kyat3, Kynu, Lamc1, Laptm5, Lmo4, LOC435333,
LOC637260, Lpar6, Lpxn, Lrrc4c, Ly9, Ly96, Macc1, Macir, Maoa, Map3k5, Mbtps2, Mcoln2, Mela, Mgat4a, Milr1, Mir221, Mirt1, Mpeg1, Mpnd, Mpzl2, Mrc1, Mtap, Mybl1, Nabp1, Nbeal1,
Ndufs5, Nek6, Nfil3, Nfkbiz, Ngly1, Nqo2, Or10aa1, Or10aa3, Or6c8, P2rx3, P2ry10, P2ry10b, P2ry13, P4ha1, Parp1, Pdilt, Pecam1, Pgam1, Pgap2, Phlda1, Pigt, Pipox, Plau, Plch1, Plekhg3,
Plod2, Plscr1, Plscr4, Plxna3, Pole2, Pou2f1, Ppm1k, Prkaa2, Prkd3, Prnp, Prpsap2, Tep1, Ptger4, Pvr, Rab19, Rab43, Rag1, Rag2, Rala, Rassf3, Rbms1, Rcbtb1, Rcsd1, Rdh10, Rdh12,
Rel, Rexo5, Rgs18, Rgs2, Rgs8, Rragd, Rufy1, Sap30, Cd36, Sccpdh, Scn8a, Selenoh, Sell, Septin10, Serpinb1a, Serpinb9c, Sesn3, Setdb2, Sgk1, Slamf6, Slamf9, Slc2a3, Slc37a3, Slc39a6, Slc49a4,
Slc9a7, Slf1, Smim14, Smpd2, Snx29, Ssh2, St8sia4, Stam, Stap1, Stat4, Sult1d1, Taf4b, Tarbp1, Tasl2, Tbk1, Teddm3, Tespa1, Tfrc, Tgif1, Tgtp1, Tigd2, Tmem106a, Tmem243, Tmem255a, Tmod3,
Tnfaip1, Tnfrsf19, Tnks2, Tpm4, Trim32, Trp53inp1, Trpa1, Trpc4, Trps1, Ttc39b, Txndc16, Ube2j1, Ugdh, Ugt1a10, Umod, Usf1, V165-D-J-C mu, Vamp4, Vim, Zfp106, Zfp260, Zfp608, Zfp637, Zscan21

Down-regulated or lower (301):
9030619P08Rik, A530040E14Rik, AB124611, Abcb6, Acot13, Acox1, Acox3, Acss2, Adap1, Adcy7, Adss1, Agpat2, Aicda, Alg14, Alox5ap, Angptl4, Arfgap3, Arhgef12, Armcx2, Arrdc2, Dok1, Atg9a, Atp2a3, Atp6v0a1, B3galt5,
Bcl11a, Bhlha15, Bhlhe40, Calhm2, Camkk1, Casp6, Cd300lf, Cd55, Cd79b, Cdc25b, Ceacam1, Cfp, Cish, Clec2i, Cmc2, Cnr2, Csprs, Csrnp1, Cst7, Ctsd, Cxcr5, Cybb, Cyp4f16, Cyth4, Dclre1a,
Ddc, Ddit4, Dhx58, Dnajb4, Dtx2, Dyrk4, Ech1, Ell2, Elovl7, Eng, Fads1, Fads2, Fbxl20, Fdft1, Fgd2, Fhl3, Fuca2, Gabarapl1, Gadd45b, Gas2, Gdpd1, Glipr2, Glmp, Gm6133, Gm7609,
Gmppb, Gna15, Golm1, Gpr137b, Gpt2, Grb10, Grb7, Grk5, Grn, H2-DMa, H2-DMb2, H2-Eb2, H2-T24, Hepacam2, Hes1, Hid1, Hip1r, Hk1, Hmox1, Hnf1b, Htra2, Id2, Ifi30, Ifih1, Ifitm3,
Ikzf3, Il1r2, Il2ra, Il5ra, Inf2, Inpp1, Insig1, Iqsec1, Irf2bp2, Irf8, Irgm2, Isg20, Jak2, Jund, Kdelr3, Kmo, Lactb, Lax1, Lck, Lcp2, Ldlrap1, Lgals3bp, Limk1, Litaf, Lmo2,
Lrrn3, Lsp1, Lss, Ly6a, Ly6d, Ly6f, Lyz1, Lyz2, Maged1, Malat1, Mc1r, Mfsd11, Mfsd12, Mindy1, Mir146, Mmp13, Mvd, Myo7a, Naip5, Ncf1, Ncf4, Nfat5, Nfkbie, Nipal3, Nlrp10,
Nmrk1, Noxred1, Cnp, Nrarp, Nt5dc2, Or2y7, Or5ac19, Or8j3c, Or8k21, Orai2, P2rx1, Padi2, Pcyt1a, Pcyt1b, Pdlim2, Pip5k1b, Pip5k1c, Pitpnc1, Pla2g2f, Plpp5, Plxna1, Plxnd1, Pmvk, Poglut2, Pold4,
Pon3, Ppp1r16b, Ppp1r9b, Ppp2r5b, Prb1b, Prdm1, Prkcd, Prkch, Prrg4, Prxl2c, Pgf, Ptgir, Ptgs1, Ptpn22, Ptpn6, Qsox1, Rab27a, Rab37, Ralgps2, Rapgefl1, Rassf2, Rb1, Relt, Rgs14, Rhbdf2,
Rilpl1, Rilpl2, Rassf4, Rny1, Rtl5, Scd1, Scn2b, Sec24d, Selenom, Sema3g, Sema4a, Sema6d, Sema7a, Sla, Serpinb9, Sfxn4, Sh2d1b1, Sh3bp1, Slc14a1, Slc15a3, Slc17a9, Slc25a20, Slc29a3, Slc33a1, Slc44a1,
Slc44a4, Slc45a4, Slc48a1, Slc52a3, Slc66a1, Slc6a9, Lat2, Slco4a1, Slpi, Smim3, Smpd1, Snap29, Soat1, Xdh, Sp140, Sp140l2, Spib, Spn, Ssc5d, St14, St7l, Ston1, Stx2, Suox, Syndig1l,
Syne3, Syt11, Tac4, Tbx19, Tcf7, Tgm1, Themis2, Tifab, Tlcd1, Tlr9, Tmem120b, Tmem147, Tmem63a, Tmem63b, Tmem86a, Tmt1a3, Tnfaip3, Tnfrsf13c, Tpcn1, Tpd52, Tph1, Trem1, Treml2, Trib3, Trim30d,
Ttll1, Tubb3, Twf2, Ube2l6, Unc119, Unc93b1, Vamp8, Vat1l, Vcl, Vegfa, Vmn1r45, Vmn2r79, Xbp1, Zap70, Zcchc18, Zcchc24, Zcwpw1, Zfp120, Zfp229, Zfp268, Zfp462, Zfp605, Zfp758, Zfp931, Zfp986,
Zranb3

Set: Gfi1b OE mouse GSE33709 sample 772
Study: GSE33709
